Silenced gene: RPS21
Species: Homo sapiens
Database: CM4AI KOLF21J CRISPRi Gene Perturbation Atlas, Harmonizome

Up-regulated genes (243):
BCR, ASCL2, OAS2, SMIM32, AQP4, NPBWR1, NCR3LG1, NOTCH4, ANAPC2, CFAP74, KLF1, TEX12, FPR1, COL9A2, MIOS, PDE10A, ADAM28, PCDHGA9, FAM151B, ELFN2, DNAH10, DEFB131B, PDE3B, NTNG2, THEM6,
CCL27, RIOK3, IL6, SWAP70, STAB1, MEOX2, VWCE, TMEM179, DAPL1, TSPAN1, GOLGA6L7, RSPH10B, IDO2, GPBAR1, PLA2G4D, SNTN, CHP2, NT5DC4, FNDC11, RNASE11, TPTE2, SPMIP2, CER1, AVP, TRIL,
PSORS1C1, MEIS2, NGB, TBC1D12, OC90, ANXA11, NANOGNB, CCDC194, BHMT, USP51, DUSP9, RIBC1, UCP3, ACTA2, SNX15, VSTM2B, BSND, IFNK, ADTRP, SLC25A34, SHCBP1L, SLC25A31, YIPF4, OTOP2, CLDN14,
RNF222, DACT3, GABRA4, OTOGL, H2AC6, IL1R1, IRF7, TMEM187, SGSH, CD53, KLHDC8B, ANO3, CD164L2, TFEC, TMPRSS4, ZCCHC18, RFTN2, LAMB3, STMND1, MEIOB, PSTPIP1, SHISA4, LOXL4, DLGAP3, TTLL2,
RTN4RL1, GGT5, RELL2, ASB14, OR3A2, FAM186A, SLC52A2, ZNF416, LYPD6B, SAPCD1, CKM, ELOVL3, CHRNB2, MATCAP1, MGAT4D, CFHR3, C22orf31, FAM3D, KLLN, GAST, PRMT2IP, ACSL5, PPP2R5B, KCNF1, MAP1LC3B2,
C19orf53, TAS1R1, SELL, MUC16, POPDC2, PTH2R, PARVG, SPAAR, MRPL47, NPPA, IL31RA, ANPEP, DRC1, SLC26A5, VCX, CA1, FAM110C, TNMD, GPR62, CLIC6, UBE2D3, CFAP210, PCDHGA1, RSPH4A, SMIM35,
KLHL6, PCDHA2, REPS2, TMEM150B, PARP3, BHLHE40, SYT15B, SND1, MXRA8, SERPINA5, MYH2, CXCR5, ZNF436, GLYATL3, BATF, POLR2I, IL23R, PNMA8C, ASPG, IFT25, CHAD, ZC3H11C, MDGA1, SPDYE3, SOX30,
MEIS1, KRT80, HBG2, SASH3, IL40, RASGEF1C, KCNK2, SERPINA11, STAG3, TUBA4B, IZUMO1, RASA4, ADRA1B, EPHA4, SLA2, OR2A7, NUDCD3, SAMD7, TRPC6, FOXO3B, TMEM253, IGFL4, EXO1, TRIM31, RPS5,
PCSK7, FLII, SP140, C16orf86, EIF3CL, NFAM1, FRMD5, ITPRID1, RABGGTA, BRINP3, F7, CNDP1, PCDHB12, TMEM190, FAM43B, BATF2, SLITRK1, FADS6, REC114, IRX1, MIDEAS, TARBP1, GOLGA6B, TREH, RFX6,
PRDM1, PCDHA7, PPP1R8, SLC23A3, TFAP2E, SPINK4, DNAJB13, ACOT1, SH2D4B, ACAD9, STX16, EPHA8, IL33, NACAD, SPEG, LIX1, ATP2B3, CHCT1
